Set: LJP005 HS578T 24H-NVP-AEW541-10
Species: Homo sapiens
Database: Enrichr library LINCS L1000 Chem Pert
Set type: genes differentially expressed after treatment with a drug or compound
Resource: https://clue.io/

Up-regulated or higher (94):
- ACAT2 (acetyl-CoA acetyltransferase 2)
- ANKRD36B (ankyrin repeat domain 36B)
- BACE2 (beta-secretase 2)
- CA12 (carbonic anhydrase 12)
- CCNG2 (cyclin G2)
- CD1C (CD1c molecule)
- CD55 (CD55 molecule (Cromer blood group))
- CHI3L1 (chitinase 3 like 1)
- CLEC10A (C-type lectin domain containing 10A)
- CTBP2 (C-terminal binding protein 2)
- CTSE (cathepsin E)
- CTSH (cathepsin H)
- CYP51A1 (cytochrome P450 family 51 subfamily A member 1)
- DENND1B (DENN domain containing 1B)
- DHCR24 (24-dehydrocholesterol reductase)
- DHCR7 (7-dehydrocholesterol reductase)
- DMBT1 (deleted in malignant brain tumors 1)
- DUSP22 (dual specificity phosphatase 22)
- DUSP6 (dual specificity phosphatase 6)
- EBP (EBP cholestenol delta-isomerase)
- ENPP2 (ectonucleotide pyrophosphatase/phosphodiesterase 2)
- ERG28 (ergosterol biosynthesis 28 homolog)
- ETV1 (ETS variant transcription factor 1)
- EVI2A (ecotropic viral integration site 2A)
- FADS1 (fatty acid desaturase 1)
- FADS2 (fatty acid desaturase 2)
- FBLN1 (fibulin 1)
- FDFT1 (farnesyl-diphosphate farnesyltransferase 1)
- FDPS (farnesyl diphosphate synthase)
- FGFR1 (fibroblast growth factor receptor 1)
- FGL2 (fibrinogen like 2)
- FHOD3 (formin homology 2 domain containing 3)
- FZD7 (frizzled class receptor 7)
- GALNT6 (polypeptide N-acetylgalactosaminyltransferase 6)
- GAS6 (growth arrest specific 6)
- GATA6 (GATA binding protein 6)
- GEM (GTP binding protein overexpressed in skeletal muscle)
- GLS (glutaminase)
- GPNMB (glycoprotein nmb)
- H2AC6 (H2A clustered histone 6)
- H2BC5 (H2B clustered histone 5)
- HDGFL3 (HDGF like 3)
- HMGCR (3-hydroxy-3-methylglutaryl-CoA reductase)
- HMGCS1 (3-hydroxy-3-methylglutaryl-CoA synthase 1)
- HMOX1 (heme oxygenase 1)
- HS1BP3 (HCLS1 binding protein 3)
- HSD17B7 (hydroxysteroid 17-beta dehydrogenase 7)
- IDI1 (isopentenyl-diphosphate delta isomerase 1)
- IL7 (interleukin 7)
- INSIG1 (insulin induced gene 1)
- IVNS1ABP (influenza virus NS1A binding protein)
- JUN (Jun proto-oncogene, AP-1 transcription factor subunit)
- KLF6 (KLF transcription factor 6)
- LDLR (low density lipoprotein receptor)
- LGALS2 (galectin 2)
- LPCAT1 (lysophosphatidylcholine acyltransferase 1)
- LSS (lanosterol synthase)
- LXN (latexin)
- LY96 (lymphocyte antigen 96)
- LYRM1 (LYR motif containing 1)
- MDFIC (MyoD family inhibitor domain containing)
- MME (membrane metalloendopeptidase)
- MNDA (myeloid cell nuclear differentiation antigen)
- MPZL1 (myelin protein zero like 1)
- MSMO1 (methylsterol monooxygenase 1)
- NEU1 (neuraminidase 1)
- NFIL3 (nuclear factor, interleukin 3 regulated)
- NPC1 (NPC intracellular cholesterol transporter 1)
- NR4A3 (nuclear receptor subfamily 4 group A member 3)
- PAN2 (poly(A) specific ribonuclease subunit PAN2)
- PDZK1IP1 (PDZK1 interacting protein 1)
- PLIN2 (perilipin 2)
- PLPP3 (phospholipid phosphatase 3)
- PNPLA3 (patatin like domain 3, 1-acylglycerol-3-phosphate O-acyltransferase)
- RAB21 (RAB21, member RAS oncogene family)
- RAB32 (RAB32, member RAS oncogene family)
- RAB38 (RAB38, member RAS oncogene family)
- RAP2A (RAP2A, member of RAS oncogene family)
- RPL31 (ribosomal protein L31)
- RRAGC (Ras related GTP binding C)
- RRAS2 (RAS related 2)
- SCD (stearoyl-CoA desaturase)
- SELENOP (selenoprotein P)
- SFTPA2 (surfactant protein A2)
- SFTPB (surfactant protein B)
- SFTPC (surfactant protein C)
- SLC5A3 (solute carrier family 5 member 3)
- SQLE (squalene epoxidase)
- STXBP1 (syntaxin binding protein 1)
- SULT1C2 (sulfotransferase family 1C member 2)
- TCF7L2 (transcription factor 7 like 2)
- TMEM97 (transmembrane protein 97)
- TSC22D3 (TSC22 domain family member 3)
- ZNF586 (zinc finger protein 586)

Down-regulated or lower (82):
- FEN1 (flap structure-specific endonuclease 1)
- SLPI (secretory leukocyte peptidase inhibitor)
- DPT (dermatopontin)
- DLD (dihydrolipoamide dehydrogenase)
- CCN2 (cellular communication network factor 2)
- BNIP3 (BCL2 interacting protein 3)
- KRT7 (keratin 7)
- TNS1 (tensin 1)
- NET1 (neuroepithelial cell transforming 1)
- TNFSF4 (TNF superfamily member 4)
- HLA-DQA1 (major histocompatibility complex, class II, DQ alpha 1)
- THBS4 (thrombospondin 4)
- ATP1A2 (ATPase Na+/K+ transporting subunit alpha 2)
- CRISP3 (cysteine rich secretory protein 3)
- PLIN1 (perilipin 1)
- LAMB1 (laminin subunit beta 1)
- STMN1 (stathmin 1)
- EDN1 (endothelin 1)
- PROM1 (prominin 1)
- GNAS (GNAS complex locus)
- TNFAIP3 (TNF alpha induced protein 3)
- CENPU (centromere protein U)
- ACTA2 (actin alpha 2, smooth muscle)
- PFKFB3 (6-phosphofructo-2-kinase/fructose-2,6-biphosphatase 3)
- NCAPG2 (non-SMC condensin II complex subunit G2)
- PARP2 (poly(ADP-ribose) polymerase 2)
- NRN1 (neuritin 1)
- FERMT2 (FERM domain containing kindlin 2)
- IARS2 (isoleucyl-tRNA synthetase 2, mitochondrial)
- TUBB6 (tubulin beta 6 class V)
- GGH (gamma-glutamyl hydrolase)
- SERPINB2 (serpin family B member 2)
- TRIP13 (thyroid hormone receptor interactor 13)
- CLDN3 (claudin 3)
- GBP1 (guanylate binding protein 1)
- TUBG1 (tubulin gamma 1)
- F3 (coagulation factor III, tissue factor)
- TSPYL5 (TSPY like 5)
- CD24 (CD24 molecule)
- PLOD2 (procollagen-lysine,2-oxoglutarate 5-dioxygenase 2)
- ADIPOQ (adiponectin, C1Q and collagen domain containing)
- TACSTD2 (tumor associated calcium signal transducer 2)
- COL5A1 (collagen type V alpha 1 chain)
- UPK1B (uroplakin 1B)
- CLDN7 (claudin 7)
- S100P (S100 calcium binding protein P)
- ARHGDIB (Rho GDP dissociation inhibitor beta)
- MT3 (metallothionein 3)
- ANXA3 (annexin A3)
- ZWINT (ZW10 interacting kinetochore protein)
- SAMD4A (sterile alpha motif domain containing 4A)
- MYBL2 (MYB proto-oncogene like 2)
- WSB2 (WD repeat and SOCS box containing 2)
- POLE3 (DNA polymerase epsilon 3, accessory subunit)
- MYCBP (MYC binding protein)
- LIMCH1 (LIM and calponin homology domains 1)
- KRT19 (keratin 19)
- RRM2 (ribonucleotide reductase regulatory subunit M2)
- CES1 (carboxylesterase 1)
- PPP1R1A (protein phosphatase 1 regulatory inhibitor subunit 1A)
- KIF20A (kinesin family member 20A)
- COL4A6 (collagen type IV alpha 6 chain)
- PFKP (phosphofructokinase, platelet)
- SORBS1 (sorbin and SH3 domain containing 1)
- ATP1B1 (ATPase Na+/K+ transporting subunit beta 1)
- CAV2 (caveolin 2)
- FGFR3 (fibroblast growth factor receptor 3)
- COL9A2 (collagen type IX alpha 2 chain)
- EZH2 (enhancer of zeste 2 polycomb repressive complex 2 subunit)
- RGS4 (regulator of G protein signaling 4)
- PADI2 (peptidyl arginine deiminase 2)
- WDR1 (WD repeat domain 1)
- KRT18 (keratin 18)
- KRT81 (keratin 81)
- CTPS1 (CTP synthase 1)
- TRIM14 (tripartite motif containing 14)
- DSP (desmoplakin)
- MELK (maternal embryonic leucine zipper kinase)
- PLS3 (plastin 3)
- ACTN1 (actinin alpha 1)
- CYCS (cytochrome c, somatic)
- ALDH3A1 (aldehyde dehydrogenase 3 family member A1)
